Organism: Homo sapiens
Source: Enrichr library LINCS L1000 Chem Pert
Set type: genes differentially expressed after treatment with a drug or compound
Resource: https://clue.io/

Up-regulated or higher (27):
COL9A3, ARHGAP29, IGFBP6, COBL, IL2RG, GPRC5B, NRN1, HOXC6, VDR, TUBA1A, PLAAT3, GLS, HTATIP2, SCNN1A, CTSS, USP18, RALGAPA1, ICAM1, MINDY1, APOD, SPINK1, HOXB7, SFTPB, ACOT9, CXCL10,
TNFRSF10B, HSPB8

Down-regulated or lower (37):
- PTGDS (prostaglandin D2 synthase)
- TMEM100 (transmembrane protein 100)
- EIF5A (eukaryotic translation initiation factor 5A)
- ROBO1 (roundabout guidance receptor 1)
- MPO (myeloperoxidase)
- CXCL5 (C-X-C motif chemokine ligand 5)
- GPM6B (glycoprotein M6B)
- TGFBI (transforming growth factor beta induced)
- AKR1B10 (aldo-keto reductase family 1 member B10)
- NRIP1 (nuclear receptor interacting protein 1)
- KRT5 (keratin 5)
- TGM2 (transglutaminase 2)
- TNC (tenascin C)
- FGF13 (fibroblast growth factor 13)
- XIST (X inactive specific transcript)
- RGS2 (regulator of G protein signaling 2)
- KRT6A (keratin 6A)
- RPL39L (ribosomal protein L39 like)
- HP (haptoglobin)
- MYLK (myosin light chain kinase)
- IGL (immunoglobulin lambda locus)
- FKBP11 (FKBP prolyl isomerase 11)
- NR2F2 (nuclear receptor subfamily 2 group F member 2)
- CXCL12 (C-X-C motif chemokine ligand 12)
- LTF (lactotransferrin)
- PPBP (pro-platelet basic protein)
- P3H2 (prolyl 3-hydroxylase 2)
- TMEM45A (transmembrane protein 45A)
- S100A8 (S100 calcium binding protein A8)
- PIK3R1 (phosphoinositide-3-kinase regulatory subunit 1)
- DST (dystonin)
- FKBP10 (FKBP prolyl isomerase 10)
- CCND2 (cyclin D2)
- S100A9 (S100 calcium binding protein A9)
- GRIA2 (glutamate ionotropic receptor AMPA type subunit 2)
- CDC25B (cell division cycle 25B)
- SFRP1 (secreted frizzled related protein 1)

Gene set: LJP006 HT29 24H-WZ-4-145-0.37
